# Cancer syngeneic frequently mutated type, PMC6941261 (Table2)

Organism: Homo sapiens
Source: Enrichr library Table Mining of CRISPR Studies
Set type: hits from tables of published CRISPR screens

Genes (15):
- CDH1 (cadherin 1)
- SMAD4 (SMAD family member 4)
- CDKN2A (cyclin dependent kinase inhibitor 2A)
- ROS1 (ROS proto-oncogene 1, receptor tyrosine kinase)
- TP53 (tumor protein p53)
- ERBB4 (erb-b2 receptor tyrosine kinase 4)
- ATM (ATM serine/threonine kinase)
- KDR (kinase insert domain receptor)
- BRAF (B-Raf proto-oncogene, serine/threonine kinase)
- NF1 (neurofibromin 1)
- NRAS (NRAS proto-oncogene, GTPase)
- APC (APC regulator of Wnt signaling pathway)
- FBXW7 (F-box and WD repeat domain containing 7)
- VHL (von Hippel-Lindau tumor suppressor)
- PIK3CA (phosphatidylinositol-4,5-bisphosphate 3-kinase catalytic subunit alpha)

Study: PMC6941261
